Organism: Mus musculus
Source: Enrichr library Drug Perturbations from GEO
Set type: genes differentially expressed after treatment with a drug or compound
Resource: http://www.ncbi.nlm.nih.gov/geo/

Up-regulated or higher (157):
Vip, Crhbp, Serpina3n, Tprn, Pmch, Nmbr, Agt, Pdrg1, Hnrnpa0, Hbb-bt, S100a5, Bhlhe40, Mfsd2a, Gm9895, Pigz, Lbhd2, Tppp3, Olfm1, Sprr1a, CCL21C, Dct, Rhou, S100a9, Ly6a, Junb,
Gfap, 3300002A11Rik, Htr5b, Grid2ip, Fam171a1, Frmd7, Fibcd1, 6430571L13Rik, Stk32c, Pramel27, Tafa1, Chrd, Hba-a1, Hapln4, Slitrk4, Acer2, Cpne6, Fam117a, LOC100041504, Plin4, St8sia5, Olfml2b, Cyp4f15, Slc17a7, Th,
Ciart, Klhl14, 2900060B14Rik, Ptgds, Mgp, Sack1d, Snorc, Cd59a, Pcsk9, Slc38a5, Cdhr1, Otop2, Cga, Lcn2, Dlx1, Slc4a1, Slc30a3, Golga7b, Etnppl, Arhgef39, Sp7, Hif3a, Irak3, Timp1, Neurod2,
Sult1a1, Pkp2, Slc17a6, Bcl6, Ly6g6e, Irs2, Pip5k1b, Sall3, 2900027M19Rik, Fos, S100a8, Plekhf1, Stac2, Crlf1, Lrrc8a, Pvalb, Gjd3, Trh, Ddc, Rnf182, Hmgcs2, Ano2, Tmem82, Dusp1, Gng4,
Amn, Tpbg, Lrg1, Hrh3, Prkcd, Pcp2, Mas1, Slc6a3, Rasl11b, Wfs1, Rab26, Hcrt, Hbb-bs, Prr11, Prl, Smpdl3b, Sp8, Homer2, Scgn, Vwf, Cbln1, Adcyap1, Fam107a, Crtac1, Retsat,
Pcdh20, Lurap1l, Spink8, Cimap1b, Arc, Slc26a4, Alas2, Cort, Cck, Nt5e, Ccl21a, Sgk1, Nr1d1, Igfbp6, Spp1, Xdh, Smyd2, Dbp, Hapln2, Kcnab3, Prr7, Rhbdd3, Clcc1, Cdkn1a, Tnni1,
Ppm1e, Serpini1, Adipor2, Zfp759, Csrnp1, Adra2a, Dlk1

Down-regulated or lower (443):
1110020C17Rik, 2300009A05Rik, 2310010J17Rik, 2410004B18Rik, 2810029C07Rik, 4732423E21Rik, 4933411G06Rik, 9130024F11Rik, Abcd3, Acadsb, Acta2, Actr8, Adam9, Agpat3, Akr1e1, Alcam, Amd2, Ankrd17, Apcdd1, Aqp1, Arcn1, Arhgap33, Arhgef26, Arnt2, Arpc2,
Atp5f1a, Atp5f1e, Atp5mk, Atp6v1a, Atp6v1c2, Atrnl1, B4galt2, B4galt4, Bag5, Bank1, Bcap31, Bcas2, Bex1, Birc2, Bkgd, Bmal1, Bmyc, Btbd10, C330006P03Rik, Cacybp, Calm2, Calml4, Cavin1, Cct5, Cct7,
Cd34, Cd72, Cd74, Cdc123, Cetn2, Cfap20, Chchd7, Chmp2a, Chmp5, Chp2, Cldn2, Clic6, Clta, Col8a1, Coq2, Cox11, Cox20, Cox6c, Cox7b, Cox8b, Cpeb2, Cript, Cryab, Crybg3, Crym,
Cryzl1, Ctnnd2, Ctss, Cyfip2, Cyp26b1, Dcaf11, Ddt, Ddx3x, Ddx50, Defb11, Dek, Dio2, Dnajb9, Dynll1, Dynlt3, Dyrk1a, Dzank1, Eapp, Ecrg4, Ednrb, Eef1b2, Efnb2, Eid1, Eif3c, Eif3h,
Eif4b, Eif4e, Eif4g2, Emc7, Emp2, Eno1b, Enpp2, Erbin, Erdr1x, Evl, F5, Fam131a, Fam133b, Fam177a, Fbxo3, Ffar3, Fh1, Fig4, Folr1, Foxg1, Frmpd1, Ftl1, Fxr2, Gatm, Gbp3,
Gbx2, Gclc, Gh, Ghitm, Gkn3, Glul, Gm14270, Gm14325, Gm4832, Gm4997, Gm5069, Gnl2, Gopc, Gpm6b, Gpr88, Gramd4, Grk2, Gtf2b, H1f0, H2-Aa, H2-Ab1, H2-K1, H3f5, Hectd1, Herc3,
Hexb, Higd1a, Hmgn2, Hnrnpa2b1, Hnrnpu, Hprt1, Hsp90aa1, Hspa5, Hspe1, Huwe1, Id4, Idi1, Ido1, Ifi27l2a, Ifi47, Igf2, Igfbp2, Igfn1, Il22ra1, Impa1, Inpp5j, Ints8, Isg15, Ist1, Jak1,
Jam3, Jcad, Kcna4, Kcna5, Kcne2, Kctd12, Kl, Klhl13, Klhl2, Kpna3, Kpnb1, Laptm4b, Las1l, Dld, Lgals3bp, Lhfpl5, Lhx8, Lin7c, Tbx1, Lmbr1, Lpar1, Lrrc4c, Lypla1, Lyset, Lysmd2,
Magel2, Magohb, Map1lc3b, Map2k1, Mapre3, Marchf8, Mccc1, Mctp1, Meis2, Mettl23, Micu3, Morf4l1b, Mpeg1, Mrpl13, Mrpl52, Mrps15, Msx1, mt-Atp6, mt-Co2, mt-Nd4l, mt-Nd6, Mxi1, Myh14, Nae1, Nampt,
Nap1l5, Ndrg4, Ndufa5, Ndufaf2, Ndufaf5, Ndufb10, Ndufb2, Ndufb4, Ndufb5, Ndufb9, Ndufc2, Neat1, Necab1, Nfu1, Nkiras1, Nkx2-1, Nlgn1, Nol4, Nol7, Nono, Nop53, Npc2, Nr1d2, Nsg1, Ntrk2,
Ntrk3, Nudt3, Oasl2, Olah, Olfm3, Opalin, Or4c3d, Osbpl11, Otud6b, Otx2, Oxt, P2ry12, Pafah1b1, Paics, Paip2, Pam, Pcdhb17, Pcdhb21, Pcmtd2, Pcna, Pcp4, Pdcd5, Pdhb, Penk, Pgam1,
Pgrmc1, Phf10, Phf12, Phyhip, Phyhipl, Pigt, Pik3r4, Pin4, Pisd-ps1, Pisd-ps3, Pla2g7, Plekha3, Pls3, Plxnc1, Pmpcb, Pom121, Ppp1cc, Ppp1r14a, Prmt8, Prpsap2, Psmc2, Psmd12, Psmd14, Psmd6, Ptchd1,
Ptges3, Ptpn9, Ptpra, Pwp1, R3hdm2, Rack1, Rasgef1a, Rasgrp2, Rassf3, Rbm14, Rer1, Rgma, Rgs10, Rhbdl2, Rhox2d, Rnf115, Rnf20, Rnpc3, Rpl22l1, Rps12-ps24, Rps3a1, Rrp1, Rrp8, Rspry1, Rsu1,
Rwdd4a, Rxrg, S100a10, S100a13, S100b, Samd8, Samtor, Sap30l, Sarnp, Scaf8, Sdhd, Sec11c, Selenok, Selenop, Septin7, Sertad4, Sfr1, Sh3rf2, Shb, Slain1, Slc10a4, Slc10a4-ps, Slc12a5, Slc16a6, Slc16a8,
Slc23a2, Slc25a4, Slc30a4, Slc35d3, Slc39a10, Slc3a2, Slc7a6os, Slirp, Smarca5, Snx1, Snx3, Sostdc1, Sox2, Sparcl1, Spcs2, Spin1, Spon1, Sprr2a1, Sptssa, Srgn, Srp72, St13, St6galnac2, St8sia3, Steap1,
Stmn1, Stx16, Sucla2, Syndig1l, Tbc1d19, Tbc1d8, Me1, Tdg-ps2, Tex2, Tgfa, Tial1, Tjp1, Tmed10-ps, Tmed2, Tmem178, Tmem184c, Tmem203, Tmt1a3, Tomm70a, Top1, Top2b, Tppp, Trappc2b, Trappc6b, Trim35,
Trim37, Trim59, Trmt6, Trrap, Tsc1, Tspan13, Tspan3, Tspyl4, Ttc33, Ttr, Tuba1a, Tuba3b, Txn1, Txndc12, Txnrd1, Tzmp1, Ubac1, Ube2i, Ube2j1, Ube2n, Ube2z, Usp14, Vapa, Vhl, Vps26b,
Vps4b, Washc5, Wdr73, Wfdc2, Wnt2, Xlr4a, Ywhae, Ywhaz, Zbed3, Zbed4, Zbtb8os, Zc3h15, Zfp322a, Zfp607a, Zfp687, Zfp710, Zfp777, Zkscan3

Set: heroin 5462328 mouse GSE30305 sample 2613
Study: GSE30305
